# Pivmecillinam

Organism: Homo sapiens
Source: Enrichr library LINCS L1000 Chem Pert Consensus Sigs
Set type: genes differentially expressed after treatment with a drug or compound
Resource: https://maayanlab.cloud/sigcom-lincs/#/Download

Up-regulated or higher (245):
ABLIM1, ACTN4, ADAMTS1, ADM, AIM2, AKR1B10, ALDH3A1, ALDH3A2, AMD1, AP5M1, APOBEC3G, ARMCX6, ASS1, ATP6V1D, AURKB, AUTS2, BANK1, BCAM, BCHE, BDNF, BHLHE41, CA12, CA9, CANT1, CASC3,
CCDC86, CCNB1IP1, CCND1, CCR10, CD151, CD200, CD40, CD52, CDC20, CDC25A, CDH6, CDK19, CDKN3, CEACAM1, CEACAM5, CEP57, CHEK1, CHGA, CHGB, CHI3L1, CHMP4A, CHORDC1, COL1A2, COL2A1, COL4A6,
COL5A2, COL6A1, COL6A2, CRIP1, CSK, CXCL13, CYP2E1, DAAM1, DICER1, DNAJA3, DNALI1, DRC9, DUOX2, DUSP2, EGFR, EMX2, EPHA4, ERBB2, ESR1, EXT1, FIS1, FKBP14, FMOD, FOXE1, FUT8,
GALNT12, GCLM, GFOD1, GJA1, GLB1, GLDC, GOLM1, GPX1, GSDME, GSTT1, HAPLN1, HBD, HK2, HLTF, HMG20B, HMGN3, HOPX, HOXB6, HOXB7, HOXC6, HPGD, HSPA8, HSPH1, ICAM1, IFI16,
IGFBP2, IGFBP3, IRF8, ITGA3, JCHAIN, JMJD6, KIF20A, KLHDC2, KLK10, KRT14, KRT16, KRT17, KRT6A, KRT7, LARS2, LAT2, LBH, LDOC1, LEF1, LMNB2, LOXL1, LSP1, LUM, LY6D, LYRM4,
MAGEA3, MAGEA6, MALL, MCM3, MFF, MGAT2, MICAL2, MRPS35, MS4A1, MXRA7, NAP1L3, NCAM1, NEO1, NFKBIB, NHERF1, NID2, NOL11, NOP56, NR2F6, NRCAM, NRN1, NT5DC2, NTS, NUP107, NUP85,
P2RY14, P4HTM, PAM, PARP2, PCNA, PCP4, PDCD10, PDGFRA, PDIA4, PDSS2, PEG10, PEG3, PFKP, PFN2, PI3, PLA1A, PLAAT3, PLBD1, PLSCR3, PMEL, PNMA1, PODXL, POLR2L, POSTN, POU2AF1,
PPL, PPP2R5E, PRSS23, PTCH1, PTGER4, PTGS2, PTS, PTX3, PUF60, QRSL1, RAB25, RAB38, RAB8A, RARRES1, RBM14, RBM34, RDH11, RERE, REXO2, RGS13, RGS2, RNH1, RRAS2, RTRAF, S100A2,
S100A7, SAXO6, SCG2, SCGB2A1, SCNN1A, SERPINB5, SERPINB9, SERPINE2, SIAH2, SLC12A8, SLC27A3, SLCO1B3, SLPI, SMAD1, SMC4, SOSTDC1, SOX11, SPAG16, SPINK2, SPINK5, SPON2, SPRR1A, SPRR1B, SPRY1, ST6GALNAC5,
TALDO1, TAX1BP3, TCEAL9, TFF1, TIA1, TIMM9, TLE1, TLE4, TM4SF1, TMEM45A, TMOD1, TOX, TRIM16, VAMP1, WT1, XK, ZDHHC6, ZMIZ1, ZNF185, ZNF410

Down-regulated or lower (248):
SORBS1, ATP1A1, HNRNPH2, NUPR1, CYP1A1, CADPS2, SDS, MAMLD1, BCAT1, RNASE1, IL1R1, SYNGR3, CD38, HBEGF, S100A9, PLTP, FADS1, TSPAN3, UQCRB, GAS1, ADK, GLUL, DRAM1, SDC4, BTG1,
KDSR, SERPINA3, RFNG, EMP3, CCRL2, ATP6V1C1, SERHL2, GBP2, THBS1, EFEMP1, LYPLA1, S100A10, DBNDD1, C6, CCL2, MAFB, KRT23, TLR2, ICAM2, TAPBP, DYSF, LEPR, SLC31A2, PSMB4, HLA-DQA1,
EPHB2, PRG2, FILIP1L, GRB7, CD93, STK10, ACKR3, CRISP3, MTUS1, CHP1, ALDH1L1, ADIRF, S100A8, SARAF, CYBA, KCTD3, JAK1, C1QTNF3, AQP9, THEMIS2, MCOLN1, THBD, GPM6B, PMEPA1, PCMTD2,
DDIT4, SYNM, OAT, MYH11, TFPI, KIF14, CXCL12, LIMCH1, CHRDL1, QKI, IRAK3, AKR1C2, ACP5, TSPYL5, C2, TCN1, KLF10, FBXO2, ABCA1, PPM1H, NMRK1, CAST, VAMP8, LMCD1, DEFA4,
TM7SF3, FASN, IFIT1, CAV1, AXL, CYP1B1, APBB2, ISG15, PLN, LPL, PLLP, AK4, CERK, ABHD6, TYMP, NUDT9, SUMO3, ATF3, FGB, CBS, GREM1, TSPAN13, SCUBE2, PID1, JOSD1,
LAIR1, FCN1, TMT1A, QPRT, HMGA1, UBQLN2, DLX2, ACD, ARL4C, ADGRG6, ANXA1, CLC, PABPC3, ALOX5, SCD, GNMT, TF, SCGB1A1, FGF13, GABARAPL1, OSBPL1A, APOD, ROBO1, NAMPT, MRPS16,
THBS4, ANXA6, CCN5, YTHDF1, TCIM, MCTP1, BCKDK, F3, PLEKHB1, PTK2, AGTR1, KLF4, HIP1R, DNAJB4, DOCK4, AQP3, ARPP19, UBE2E3, ACTG2, KYNU, CSRP1, VAT1, SAT1, CYP4B1, KLF11,
TKTL1, SDC2, AZU1, VWF, DCXR, FOSB, DMBT1, STOM, RTN2, OXA1L, F8, NPY1R, SERPINA1, NR2F2, NPAS2, OAS3, CNBP, CPT1A, PALMD, HERC6, EFNA1, PLK1, CAV2, DPEP1, MCL1,
UBE2B, NOLC1, ALDH1A3, INSIG1, C3AR1, HERC5, CYB5R1, RPA3, IFITM1, ETS2, MGLL, ITM2C, MT1M, PSTPIP2, CD4, ARMCX1, ATP1A2, MAP1LC3B, TSC22D3, CDKN2C, CFB, AZGP1, TMEM208, GHITM, TBC1D9,
XPNPEP1, SIK1, FAM107A, TRAM1, MTFR1, TUBB6, MACROD1, CPA3, SERPINF1, INHBA, CTSH, PSAP, CHD1L, DMXL2, DLD, COPS7A, SYBU, LAMB3, AQP1, ZDHHC4, C1QB, RGCC, IFI44L
